# LCK knockdown 96h A375

Organism: Homo sapiens
Source: Enrichr library L1000 Kinase and GPCR Perturbations
Set type: genes differentially expressed after knockdown, knockout, mutation or overexpression of the named gene
Resource: https://clue.io/

Up-regulated or higher (300):
YIPF4, SOS2, DDX27, SP4, RAX, UBA6, ZNF221, CDH8, ATRX, ALX4, OR2B6, GH2, BRWD1, ARMH3, IFNA14, PDE12, HECW1, FFAR3, SEC14L5, KCNQ4, IL6, FAM135A, PDZD7, PRMT2, LOC100294145,
PPCDC, DOCK5, RAP1GAP, PCDH11Y, TMEM238L, PCDHB17P, SP2, CCDC144A, MTRF1L, TRPC5, MGC13053, EPHA5, MAU2, ZNF532, IL17A, AMELX, SPATA6L, GCM2, STRADA, GCNT4, CSF2RA, LATS1, ACTA2, MYO7A, NAG18,
GFOD2, OPA1, EFNB1, MTMR7, MFSD11, SERPINB13, HBP1, REL, RB1, GIGYF2, TNKS, HFE, CSHL1, SPICE1, APAF1, RAB40AL, TTF2, LOC257152, MED14, NCOR1, PPARA, SPANXC, H6PD, TP53I11, EPM2A,
OR3A1, TBX6, IKZF2, CNTNAP3B, FSCN2, KCND3, ADRA1D, ADAMTS8, SEC24D, DIAPH2-AS1, POU3F3, VPS33A, CROCC, CYSLTR1, ARFGEF2, RCVRN, EPHA3, ZNF780B, TACR1, LOC100507164, UBE2W, KIAA0319, MUSK, ADGRV1, GCKR,
CCZ1, ADRA1A, ZNF770, SLC28A1, ADCYAP1R1, ABCA5, L3MBTL1, RNF34, ZNF81, RBPJL, NBR2, SP100, SIM1, SPIN2A, ITGB1, OR3A2, PLA2G2F, RAPGEF2, C2CD3, ATP4B, ARL3, ZNF268, LRRN2, GUCY2F, RFX7,
TTTY2, NHLH2, SLIT1, MBTD1, PPIL6, C5, ZNF224, KLF8, BAZ1B, ZFHX2, KCND1, ASIP, LOC100131298, KRT84, KRT19P2, TRIM33, TECTA, MYO7B, PAPOLG, CHFR, CHRNB4, APOC4, TGS1, EIF2AK1, SEMA7A,
ULBP1, ATXN3L, KIAA0408, GPATCH8, EXOC7, ZNF137P, DOP1A, GRID2, BCAN, RARS2, TAPT1, HES2, ZNF264, ANKS1B, ZNF355P, ERC2-IT1, SPP1, NRDE2, TRAPPC10, TGFB3, TFDP3, ICOSLG, EFNA2, LZTS1, CHRNA10,
ZBED1, CFAP298, KCNG1, FUT9, PLCH1, NSUN7, ZNF3, TEF, MYO15A, FKBP1A, HTR1A, ZNF235, TLL2, ZNF112, NFKB2, CSNK1G3, FLJ13224, RAVER2, OSGEP, MIA3, TRMT9B, STXBP5L, LOC100093698, DOP1B, FGG,
RNF40, NOP14-AS1, PCCA, TNFRSF4, CUL7, CRHR1, PCDHGB6, CFAP410, ZNF75D, FAM182A, RORB, ZKSCAN1, KLHL35, HOXB8, MAGIX, TAS2R13, GPC1, LINC01565, SLC25A42, ATP4A, CRYBB1, SIGLEC8, ZNF287, TTC21B, SIX5,
SIVA1, PRKCG, DLX4, DRD3, AGO4, FRMPD4, LIMS3, EDDM3A, EFR3B, MGC2889, HCG4, HCG9, SPIDR, CACNA1C, VCPIP1, ELOA2, FOXD3, CCDC134, PPBPP2, KLF12, ZNF460, RBM17, KLF17P1, STMN3, CRHR2,
GHRH, ARHGEF15, RNGTT, CHRNA4, TBL3, TNFRSF1B, HOXB1, OR2J2, RRBP1, SIKE1, CHD5, PKD1L1-AS1, SLC25A30, TTC22, AGBL3, MGAT3, MECP2, ZNF549, HIBCH, AKAP5, LCOR, PHF3, GNRHR, GPR27, CLTC,
GPX5, TBX2, EDDM3B, MYF5, CLOCK, LOC100170939, CPLANE2, ZNF440, FBXW10B, NEU3, HYAL4, WSCD2, HAB1, P2RX2, MIP, C3orf36, GTPBP1, NEUROD4, KIF26B, UTY, PCDHA3, RRP12, SMPDL3B, LRRC37A3, TRMT44

Down-regulated or lower (300):
ABCF2, ACSBG2, ACTB, ACTL7B, ADAM18, ADAM20, ADPRM, AGK, AIRE, AKAP3, AKAP4, AMELY, ANGEL1, ANXA2, APH1B, ARHGDIB, ARHGEF17, ARR3, ASAH1, ASTN2, AURKC, BCAP29, BPY2, BRD8, BRF1,
BTBD7, BTG4, BUB1, C16orf95, C1orf159, C1QBP, CABP2, CALML4, CAPN2, CARHSP1, CATSPERG, CATSPERZ, CBL, CCDC70, CCDC86, CCDC9, CCHCR1, CCIN, CCNB2, CCT8L2, CD33, CD46, CD5L, CDC20, CDC25C,
CENPO, CFAP74, CFP, CHMP2B, CINP, CLPS, CLTA, CNBP, CNOT1, COL19A1, CORO1B, CRABP1, CRACDL, CRADD, CRLF3, CRY2, CRYBB2, CST8, CSTF2, CTPS2, CYLC1, CYLC2, CZIB, DARS2, DDX4,
DGCR11, DISC1, DMRT1, DNAH17, DNM1L, DPT, DUS2, EEF1A2, EFCAB11, EGFR, ENOPH1, ENSA, ENTPD2, ESRRA, FAM174C, FAM182B, FAM186A, FAM3A, FBXO22, FBXO41, FBXO42, FGR, FHL3, FOXD2, FRMD1,
FSCN3, FSHR, GABRA2, GABRR2, GAPDH, GK2, GLE1, GLG1, GLRA2, GLRX5, GPN1, GPR137, GRIA4, GRIK4, GSG1, GTF2A2, GUCA1B, H2AP, HAUS7, HEMK1, HHIPL2, HOXC11, HOXC5, HSPA14, HSPB6,
HTR1D, HTR6, HTR7, HTR7P1, IDI2-AS1, IFT122, IHH, IL27RA, IMPG2, IRGC, ITGAE, IZUMO4, KCNE1, KDM4D, KIF1C, KIR3DX1, KPNA3, KRT35, KRT37, LCAT, LCMT2, LDHAL6B, LDHB, LDHC, LDLR,
LGALS1, LHX5, LILRA5, LIMD1, LMX1B, LOC100129361, LOC100129648, LOC100506571, LOC79999, LOC81691, LRIT1, LSM1, LY6G6E, MASP1, MLF2, MRPL16, MRPL20, MRPL48, MRPS16, MSN, MT1X, MT2A, MTMR10, MYF6, NACA2,
NAGK, NCKIPSD, NCLN, NDUFB3, NFKBIB, NIT1, NLRP1, NPC1L1, NR0B1, NR6A1, NUP188, NYX, OLA1, OPRM1, OR1F2P, OR7A17, ORC5, OTUD7B, OXSM, PADI3, PCID2, PCSK6, PFDN1, PGAP2, PGK2,
PGM5, PHB2, PHF7, PIAS2, PIGO, PISD, PIWIL2, PKMYT1, PLA2G3, PLAGL2, POLR2C, POM121L9P, PPP2R2D, PRAMEF11, PREPL, PRKACG, PRKAR2A, PRPS1L1, RABEP2, RABIF, RGSL1, RHAG, RMND5B, RPGRIP1, RPL21,
RPL24, RPL27, RPL32, RPL7A, RPL9, RPS10, RPS12, RPS13, RPS18, RPS27, RPS28, RPS29, RPS3A, RPS4X, RPS6, RPS6KA4, RXFP3, SCAND2P, SCARB1, SEC14L4, SHCBP1L, SLC22A13, SLC2A8, SLC38A1, SLC39A8,
SLC50A1, SLC52A2, SMCP, SMPDL3A, SMYD5, SNAPC4, SNAPC5, SNX7, SOCS7, SPC25, SPPL2B, SPRY1, SSBP1, SYDE1, TADA3, TCP11, TGOLN2, TIMM8A, TIMP1, TJP1, TM4SF1, TMEM176B, TMEM209, TMEM59, TNP1,
TNXB, TOP3A, TPRKB, TRIM17, TRMO, TSSK2, TUBG1, TULP2, UBE2D4, UBE4B, UBIAD1, UBQLN3, UCP3, UIMC1, URB2, VAMP3, VCX2, VRK2, ZFR2, ZNF197, ZNF202, ZNF324B, ZNF444, ZNHIT2, ZSWIM1
